# CPC014 A375 6H-BRD-K25311561-10.0

Organism: Homo sapiens
Source: Enrichr library LINCS L1000 Chem Pert
Set type: genes differentially expressed after treatment with a drug or compound
Resource: https://clue.io/

Up-regulated or higher (14):
ARFGAP1 ASIC2 CACNA1I CD8B DDR2 DNAJB4 GGCX KNG1 MOCS2 NMT1 PPIL2 PPP1CA PRAF2 PTK2B

Down-regulated or lower (8):
ASB4 BCR CD320 CNPPD1 HEMK1 IFNA2 NOP14-AS1 NTRK2
